Gene list: Pravastatin (sodium)_NCI-H1573
Species: Homo sapiens
Database: Harmonizome dataset Tahoe Therapeutics Tahoe 100M Perturbation Atlas
Description: Pravastatin (sodium) perturbation in NCI-H1573 cell line (Tahoe Therapeutics)
Set type: drug perturbation
Association: gene-drug perturbation associations by differential expression of gene following drug perturbation
Measurement: gene expression by RNA-seq

Increased expression (100):
- TXNRD1 (thioredoxin reductase 1)
- LAMC2 (laminin subunit gamma 2)
- TOP1 (DNA topoisomerase I)
- SLTM (SAFB like transcription modulator)
- MT2A (metallothionein 2A)
- ANKRD10 (ankyrin repeat domain 10)
- LAMB3 (laminin subunit beta 3)
- PRRC2C (proline rich coiled-coil 2C)
- GCLC (glutamate-cysteine ligase catalytic subunit)
- CYP24A1 (cytochrome P450 family 24 subfamily A member 1)
- RICTOR (RPTOR independent companion of MTOR complex 2)
- ASPH (aspartate beta-hydroxylase)
- TBC1D22A (TBC1 domain family member 22A)
- LAMA4 (laminin subunit alpha 4)
- PCBP2 (poly(rC) binding protein 2)
- RPL37A (ribosomal protein L37a)
- ITGA2 (integrin subunit alpha 2)
- RPS3 (ribosomal protein S3)
- NAMPT (nicotinamide phosphoribosyltransferase)
- RPS12 (ribosomal protein S12)
- MGST1 (microsomal glutathione S-transferase 1)
- GPAT3 (glycerol-3-phosphate acyltransferase 3)
- RUNX1 (RUNX family transcription factor 1)
- RNF149 (ring finger protein 149)
- MKI67 (marker of proliferation Ki-67)
- CTNNA1 (catenin alpha 1)
- MYH9 (myosin heavy chain 9)
- GIGYF2 (GRB10 interacting GYF protein 2)
- DSCAM (DS cell adhesion molecule)
- LUC7L3 (LUC7 like 3 pre-mRNA splicing factor)
- NDE1 (nudE neurodevelopment protein 1)
- RASA2 (RAS p21 protein activator 2)
- STAT1 (signal transducer and activator of transcription 1)
- EIF3A (eukaryotic translation initiation factor 3 subunit A)
- CTNND1 (catenin delta 1)
- ZNF292 (zinc finger protein 292)
- LANCL2 (LanC like glutathione S-transferase 2)
- RAB27B (RAB27B, member RAS oncogene family)
- AREG (amphiregulin)
- KYNU (kynureninase)
- RBM25 (RNA binding motif protein 25)
- ANO6 (anoctamin 6)
- NGLY1 (N-glycanase 1)
- HNRNPA2B1 (heterogeneous nuclear ribonucleoprotein A2/B1)
- OSMR (oncostatin M receptor)
- RPL4 (ribosomal protein L4)
- PTPRM (protein tyrosine phosphatase receptor type M)
- UBE2D3 (ubiquitin conjugating enzyme E2 D3)
- ZFC3H1 (zinc finger C3H1-type containing)
- AGO2 (argonaute RISC catalytic component 2)
- GRAMD1B (GRAM domain containing 1B)
- B2M (beta-2-microglobulin)
- RNF145 (ring finger protein 145)
- SEM1 (SEM1 26S proteasome subunit)
- ATAD2B (ATPase family AAA domain containing 2B)
- DENND4A (DENN domain containing 4A)
- OGA (O-GlcNAcase)
- TAF1D (TATA-box binding protein associated factor, RNA polymerase I subunit D)
- ADGRF1 (adhesion G protein-coupled receptor F1)
- CXCL8 (C-X-C motif chemokine ligand 8)
- SCLT1 (sodium channel and clathrin linker 1)
- KTN1 (kinectin 1)
- SEC61G (SEC61 translocon subunit gamma)
- RPL26 (ribosomal protein L26)
- NFE2L2 (NFE2 like bZIP transcription factor 2)
- NCKAP1 (NCK associated protein 1)
- TMTC2 (transmembrane O-mannosyltransferase targeting cadherins 2)
- KIAA1217 (KIAA1217)
- CAMTA1 (calmodulin binding transcription activator 1)
- NPC1 (NPC intracellular cholesterol transporter 1)
- CKAP5 (cytoskeleton associated protein 5)
- ADAM9 (ADAM metallopeptidase domain 9)
- HNRNPU (heterogeneous nuclear ribonucleoprotein U)
- ARGLU1 (arginine and glutamate rich 1)
- TMEM41B (transmembrane protein 41B)
- HNRNPA3 (heterogeneous nuclear ribonucleoprotein A3)
- ATP13A3 (ATPase 13A3)
- CAB39 (calcium binding protein 39)
- GLS2 (glutaminase 2)
- SEPTIN2 (septin 2)
- UQCRB (ubiquinol-cytochrome c reductase binding protein)
- ELP2 (elongator acetyltransferase complex subunit 2)
- SON (SON DNA and RNA binding protein)
- FAF2 (Fas associated factor family member 2)
- MGAT5 (alpha-1,6-mannosylglycoprotein 6-beta-N-acetylglucosaminyltransferase)
- ANXA5 (annexin A5)
- NR3C1 (nuclear receptor subfamily 3 group C member 1)
- SEPTIN10 (septin 10)
- PPFIA1 (PPFI scaffold protein A1)
- NSUN6 (NOP2/Sun RNA methyltransferase 6)
- XRN2 (5'-3' exoribonuclease 2)
- ADAM17 (ADAM metallopeptidase domain 17)
- MARF1 (meiosis regulator and mRNA stability factor 1)
- PLEC (plectin)
- ST14 (ST14 transmembrane serine protease matriptase)
- GCLM (glutamate-cysteine ligase modifier subunit)
- LRRFIP1 (LRR binding FLII interacting protein 1)
- DDX5 (DEAD-box helicase 5)
- NPM1 (nucleophosmin 1)
- BZW1 (basic leucine zipper and W2 domains 1)

Decreased expression (100):
GAPDH, EGFR, HSP90B1, ERO1A, NDRG1, EGR1, FTH1, INTS6, IGFBP3, P4HB, PTMA, PABPC1, S100A10, PHLDA1, PDIA3, ACTG1, LOC112694756, HSPA5, ANXA2, CEACAM6, MCL1, H1-0, FNDC3B, SOD2, MYOF,
MAP3K13, CAV1, ARIH1, PDE8A, ENO1, CES1, ATP1B1, P4HA1, POLR2A, RAB1A, AGR2, FOSB, ZSWIM6, CD55, MORF4L2, NABP1, CEACAM5, CAPZA2, WASF2, HBP1, FUS, GOLGB1, PPIB, SEMA3C, RIMS2,
TSC22D2, TANC2, PHF21A, FOS, VDAC1, IER3, MAP1LC3B, FTL, ERRFI1, CANX, NFKBIZ, BTG1, MACF1, HILPDA, ANKRD37, SEC31A, DSPP, KCMF1, EMP1, LDHA, RAB7A, KMT2E, CALR, CDK2AP2, ARF4,
NUFIP2, BLZF1, EGLN3, EZR, CCSER1, LIMCH1, SPDYA, TPT1, JUN, TTC3, HUWE1, HMGA1, ARF1, GNAS, HDLBP, MRPS6, TMOD3, CCND1, IGFBP5, NF1, JMJD1C, GRB10, RNF213, ELF3, CAV2
